Organism: Rattus norvegicus
Source: Enrichr library DrugMatrix
Set type: genes differentially expressed in rat or human cells and tissues after a compound
Resource: https://ntp.niehs.nih.gov/drugmatrix/

Up-regulated or higher (335):
Pmpca, Cert1, Sert1, Serpind1, Atp5pb, Cltc, Tubb4b, Rpl10, Gars1, Os9, Eif5b-ps1, Macroh2a1, Osbpl9, Hexa, Tmem14c, Rps19, Kank1, Mrpl18, Stat3, Pdcd6ip, Ap2m1, Bcap31, Gadd45a, Camk1, Npc2,
Apoa2, Kdelr1, Sparcl1, Urod, Ndufa5, Hmga2, Sephs2, Cyp3a23-3a1, Cyp3a18, Rars2, Slc39a8, Rb1, Myo1b, Fabp7, Bola1, Pah, Adi1, Cnot10, Hadhb, HSD3B, Psma2, Fahd2a, Map2k5, Cmbl, Slc19a2,
Fgf9, Vps51, Ip6k1, Ldhal1, Kat2b, Yipf1, Tyrobp, Oaf, Smpd1, Smim14, Ing4, Ndufb10, Acadm, Ftcd, C1qa, Bltp1, Hspa8, Dcxr, Alad, C4bpb, Aadac, Ccdc22, Mphosph8, Pbld1, Vkorc1,
Cept1, Rps15, Rbbp7, Ndufa3, Gsap, Baat, Gstm1, Atp5mf, Serpina3n, Irf1, Apoe, Shfl, Dnase1l3, Sts, Dek, Vmp1, Cyp2c22, Osgin1, Gsta2, Fbxw5, Atp5po, Popdc2, Rcl1, Pitpnb, Slc6a13,
Ppcs, Pacc1, Klkb1, Serpina10, Mrps33, Tmem150a, Eif5, Tars1, Rab11a, Psma4, Gckr, Gfer, Phb2, Masp2, Rhoa, Decr1, Nme3, Vdac3, UGT1A6, Laptm4b, Hrg, Acox1, Tm4sf4, Dmac1, Ei24,
Psmd2, C5l1, Nomo1, Ctsc, Rbis, Gstt3, Glul, Psma5, Nek7, Chmp5, Ppp1cb, Rpl10a, Jtb, Babam2, Pgrmc2, Nr1h4, Fabp1, Cisd1, Rida, Actl6a, Jagn1, Acox2, Mpst, Slc16a1, C13h1orf115,
Rps6, Vrk3, Serpina3m, Phlda3, Pnrc2, Helz2, Acadvl, C1qc, Insig2, Plekhb1, Prelid1, Tcp1, Sult1e1, Nlgn2, Hsd17b6, Tgoln2, Sult1a1, Cycs, Psmb7, Chka, Maob, Pgrmc1, Rmnd5a, Pttg1ip, Rab38,
Skap2, Rbm8a, Mst1, Dao, C1qb, Pccb, Cxcl1, Itih4, Rbm39, Tent2, Mal2, Uba2, Lmbrd1, RGD1564906, Slc38a2, Rpl23, Gpat4, Cela1, Cxcl9, Anpep, Mgst1, Taldo1, Stmn1, Zdhhc16, Txn1,
Rab17, Havcr1, Tmem50a, Mtarc2, Pon2, Serp1, Pnp, Tmed9, Chkb, Srsf5, Eci3, Ahcy, SULT1C1, Uqcrc2, Rbp1, Zfp110, Hnrnpm, Mogs, Glod5, Rfk, Ephx2, Sdhd, Snrpel1, Pgk1, Serping1,
Ptpa, Rnaset2, Furin, Stard7, Stmp1, Pold4, Aldh3a2, Psmc2, C4bpa, Apoa5, Zfp260, Akt1, Spcs3, Notch2, Slc25a3, Rheb, Mbd3, Hadh, Cmpk1, Slc27a2, Azgp1, Cyp2c6, Cbs, Slc22a7, Lsr,
Bckdhb, Dstn, Mat2b, Cpn1, Lurap1l, RGD1565889, Xylb, Tbce, Shmt2, Hsd3b7, Plk2, Urah, Tram1, Gnmt, Cox5a, Nr1h3, LOC366772, Lamp1, Prdx1, Kctd6, Nqo1, S100a9, Pet100, Cyp2c11, Irak1,
Vtn, Stt3b, Slc22a18, Vdac2, Ctdsp1, Tacr1, Trappc13, Plrg1, Kynu, Micos10, Gnai3, Abcb11, Hp, Rpsa, RGD1561181, Tmem256, Slco2b1, Ldha, Cyb5a, Ttc19, Cp, Agpat2, Pgam1, Timm13, Pop5,
Cdh17, Rab5if, Canx, Cpb2, Xpo7, Htra1, Ptcd3, Mrpl28, Selenop, Ttn, Emc3, Rack1, Emc2, Sptlc1, Acads, Hao2, Rnase4, Dhtkd1, Ccdc47, Snx5, Sub1, Rnf130, Psme1, Tgm2, Akr1c14,
Pcca, Anp32a, Sdcbp, Nfe2l2, Myh9, Nedd8, Cdv3l1, Rnd2, Calm2, Selenbp1

Down-regulated or lower (265):
Dusp2, Farsb, Atp5mc2, Pabir1, RGD1565157, Ndufs7, Mrps5, Orm1, Rpl39, Ndufs2, Atp5f1c, Gda, Nr0b2, Akr1d1, Cpt1a, Apoa1, Fkbp11, Fah, Slc2a2, Mtarc1, Cdh1, Tat, Ugt2b15, Hnrnpk, Rps10,
Aldh6a1, Srd5a1, Myadm, Proc, Sdf2l1, Il6r, Asic3, Psmb4, Bach1, Pecr, Tor1a, Cdc50a, Ppp1r3c, Peli1, Agt, Optn, Ppp1ca, Slc38a4, Ca3, Akap4, Pdk1, Tmem205, LOC679725, Gck, Pfkfb1,
Cdo1, Hacl1, Tsku, Tmem176a, Thada, Fech, Cyp51, Grhpr, Fetub, Atp5f1d, Palmd, Nit1, Acsl1, Wfdc2, Nme2, Pigu, Ppp4r3a, Mfsd2a, Zfp36, Arg1, Sec23b, Commd5, Acly, Fgb, Ubl3,
Adh4, Echs1, Nrep, Herpud1, Swi5, Stard10, Mgmt, Ccl22, Tpsb2, Amfr, Erp29, LOC685548, Pex19, Brd2, Ammecr1l, Ran, Pdia3, Scn4a, Adora3, Tob2, Rps11, Mtch2, G6pc1, Cyp1a2, Psmd6,
Pklr, Rarres2, Trappc1, Adipor2, Slc38a3, Nudt16l1, Icam1, Sec22b, Klf9, Nudt4, Rdh11, Gys2, Stac3, Gdf15, Cib2, Cavin3, Fasn, Eef1g, Katnbl1, Ndufa10l1, Fmo3, Qki, Cdc42, Mgat3, Tsc22d1,
Gch1, Ang, Ddx6, Gatad2b, Creg1, Gdi2, Ube2z, Ccs, Hsd17b2, Ubl4a, Gsta3, Sdhb, Stat2, Cyp2e1, Adra2b, Eef1b2, Upb1, Acadl, Rpl6, Atp5f1a, Abcb6, Tnfsf12, Nfib, Acsl5, Tmbim6,
Cstb, Hibadh, Acaa1b, Itih3, Ptgr1, Anapc11, Rpp14, Hpn, Acp3, Akr1a1, Pmvk, Usp2, Pck1, Psmb9, Nit2, Mrfap1, Prkd3, Banf1, Alas1, C3, RGD1309362, Cideb, Gamt, Wdr11, Capn15,
Tspan31, Hspb3, Rps8, Trappc6a, Man1a1, Nipsnap1, S100a16, Iah1, Ndufv2, Etfb, Ephx1, Rpl35a, Fads2, Comt, Tpt1, Plpp3, Rps17, LOC120101643, Dhrs1, Ethe1, Acat1, Pebp1, Gbe1, Hal, Lamtor2,
Adhfe1, Gc, Slc22a1, Ibsp, Uox, Slc25a30, Cyp7a1, Ugp2, Cops9, Mrpl16, Pyroxd2, Stbd1, Cd302, Pxmp2, Hhex, Stap2, Pth2r, Ptgis, Kcna2, Lhpp, Sparc, Hacd2, Lman1, Mif, Acaa2,
Atp6v1c1, Prph, Acta2, Apoc1, Atp6v0b, Adora1, Sc5d, Manf, Pts, Fth1, Nsdhl, Adh1c, S100b, Slc10a1, A2m, Lias, Bkgd, Tnfrsf9, Tnf, Spp2, Prodh2, Arl6ip5, Acsl4, Scp2, Tst,
Ppa1, Atp5mc1, Lamtor1, Cth, Mtss1, Fmo1, Alb, Enpp2, Zfp354a, Pc, Mmp2, Lcat, Ankrd46, Dpyd, Perp

Gene set: Balsalazide-1100 mg/kg in Water-Rat-Liver-0.25d
